Malat1 experiment 243
Mus musculus, LncRNA2Target, expression changes after lncRNA knockdown or overexpression

Genes that go down (1):
- Trim67 (tripartite motif-containing 67)
